Set: CPC014 HCC515 6H-BRD-A26199074-10.0
Species: Homo sapiens
Database: Enrichr library LINCS L1000 Chem Pert
Set type: genes differentially expressed after treatment with a drug or compound
Resource: https://clue.io/

Up-regulated or higher (64):
ADAMTS7, ADCYAP1, ALMS1, AMDHD2, APEH, ARHGAP28, ARID5B, ATP11A, BATF, C11orf71, C5, CA12, CACNG5, CALU, CBFA2T2, CCDC59, CCL25, CCR9, CD44, CFH, CHRDL1, COPZ2, DLGAP4, DPM2, DSG2,
DYSF, EMC7, EP400, FAIM, FOXC2, GNB5, HEMK1, HNF4G, HOMER2, HSPH1, HUS1, IFNA2, IGHM, INF2, ITGA8, LAP3, LGALS3BP, LILRB3, LPCAT3, MSX1, NAXD, NOTCH1, NPHP4, NPRL3, OR7E19P,
PHKB, PNP, PRCP, PSORS1C2, RAB11FIP2, RAD50, SLC27A3, SRCAP, TAF1A, TOR1AIP1, TRIM13, UTP14A, ZNF821, ZWILCH

Down-regulated or lower (20):
- ABCC3 (ATP binding cassette subfamily C member 3)
- ACOX1 (acyl-CoA oxidase 1)
- APOA1 (apolipoprotein A1)
- ATF7IP (activating transcription factor 7 interacting protein)
- CACNB1 (calcium voltage-gated channel auxiliary subunit beta 1)
- CCDC85B (coiled-coil domain containing 85B)
- CCPG1 (cell cycle progression 1)
- DAXX (death domain associated protein)
- DNAJC22 (DnaJ heat shock protein family (Hsp40) member C22)
- DPF2 (double PHD fingers 2)
- GYG2 (glycogenin 2)
- HMGCS1 (3-hydroxy-3-methylglutaryl-CoA synthase 1)
- NOLC1 (nucleolar and coiled-body phosphoprotein 1)
- NPEPL1 (aminopeptidase like 1)
- PKLR (pyruvate kinase L/R)
- PLEKHH3 (pleckstrin homology, MyTH4 and FERM domain containing H3)
- REEP4 (receptor accessory protein 4)
- RETREG2 (reticulophagy regulator family member 2)
- SOX4 (SRY-box transcription factor 4)
- ZBTB35 (zinc finger and BTB domain containing 35)
